Organism: Mus musculus
Source: Enrichr library Gene Perturbations from GEO
Set type: genes differentially expressed after knockdown, knockout, mutation or overexpression of the named gene
Resource: http://www.ncbi.nlm.nih.gov/geo/

Up-regulated or higher (319):
Mrc1, Tgtp1, D7Ertd443e, Fstl1, Sorl1, Ifi203, Lyz2, Chordc1, Stat1, Caap1, Fcrl2, Lrp11, Otud1, Ppp1r3c, Hspa8, Olfml3, Rgs8, Col1a1, Hoxb9, Fhod1, H2-Ab1, Swsap1, Xirp1, H3c15, C030046G05,
Dnaja1, Calhm5, Fubp3, Col15a1, Aplnr, Lacc1, Klra3, BC023969, Msantd5f10, Sesn3, G0s2, Anxa13, C1s1, Loxl3, Tstd2, Mpeg1, 4930444A19Rik, Pik3r3, Polr3g, Ociad2, Ankrd6, D330005C11Rik, Dexi, Mdga1, Pwwp3b,
Phlda2, Ggt1, Flt3l, Prdm9, Xaf1, Ltbp2, Cd200, Aste1, Ncapg2, Bgn, Dnajb1, 2310068J16Rik, Map1s, Klf16, BC023105, Igkv8-30, Efhd1, Gbp7, Metrn, Mir1931, Rfx5, Btbd10, Fbn1, Cnpy4, Cyp2d34,
Rab23, Gm3579, Ppic, Col1a2, Cpxm2, AU015263, Atp10d, Slc25a16, Ctsk, Crlf3, H2-Q7, Ddit3, Col4a4, Pla2g7, D230019N24Rik, Ift81, Cdc14b, 5430439M09Rik, Dpy19l1, Or10a4, Gpatch11, C78760, Hemk1, Adcy7, Dep1,
Atf3, Hmcn1, Pacsin1, Gpr153, AA409587, Scd2, Eeig1, Trim65, 4930515G01Rik, Ifit1, Hspa1a, Gm12159, Fam117a, Zc3hav1l, Gas1, Pgbd5, Igkj1, D330022H12Rik, Ndrg4, Bbs5, Csf1r, Adam8, Cox18, Upk3b, Tmem45a,
Irgm2, Pira1, Nlgn3, Akr1c14, Pcdh12, 3110040M04Rik, Fxyd6, AI956758, Myl1, Il15, Sgcd, Ptprc, Bmper, H2-Eb2, Mfap4, Mndal, Casp8ap2, Mcm2, Mgl2, Hp, Nedd1, Shisa4, 4930545L23Rik, C3, Acta1,
Ankrd16, Cilp, Ankrd23, Gm15666, Dsc1, Timp1, Wscd2, Psmb9, Ttc9b, D130051D11Rik, A230038B01Rik, Fgfbp3, AU022138, Nrros, Kctd13, Kctd12b, Lce1c, F13a1, Slc33a1, Cryba4, GM19773, Itgbl1, 2310007O11Rik, Snord116, Igtp,
Tfrc, Gpat3, Slc39a10, Gpm6a, Tent5c, B930093H17Rik, B230214N19Rik, Sfrp1, Gbp10, Depdc7, Slc30a8, Clec4a3, E430024C06RIK, Snca, Col5a1, Tmem254, Hspa1b, Fap, Gdf15, Fibin, Plekha7, Ppbp, Adipoq, Gnb3, Lbp,
Sertad4, Slc16a6, Dsel, Rnf115, Ccnd2, Pkdcc, Armcx1, Col6a1, Ahnak2, Mxra8, Slamf9, Myoc, H2-Q6, Pde4d, Npas2, Fkbp4, B2m, Uprt, Hsph1, Osbpl3, 1200015M12Rik, Pou4f3, Lgals3bp, Gask1b, Thrsp,
Myo16, Cd48, 5430404G13Rik, Cfap300, Clmp, Casp12, Nppb, Gm4988, B430203I24Rik, Spp1, Cfh, H3c14, Adgre1, Gas2l3, Tmem237, Ctss, Rcn3, Slc6a16, Jchain, Cd248, 1110002E22Rik, Chsy1, Col8a1, Pi16, Efcab9,
2810455D13Rik, Adam19, Ppp1r27, Thbs4, Enah, 4632404M16Rik, Crlf1, Dip2c, Gm3916, Prune2, A130019P10Rik, H4c2, Fbln1, Cfd, Sfrp2, Fbxl16, Tbx2, Ska2, Zfp74, Postn, Gm7367, Ift70a1, Shtn1, Naalad2, Alg6,
Adam6b, 5930436O19Rik, Col6a3, Bdh1, Phxr4, Ormdl1, Bloc1s3, Bcorl1, BC010981, Ahsa2, Myct1, Cxcl14, Rasl11b, Loxl1, Ccl8, Atg4c, Rpp25, Pdpn, Col3a1, 6720403M19RIK, Kdm4c, Ca9, Meox1, Gbp6, B930025B16Rik,
Tspyl4, Apod, 1700128F08Rik, Islr, C79246, Ephb1, Cdh11, Cd68, Tril, Zfp869, Igfbp6, Jun, Cacybp, Bex1, LOC100503146, Napepld, Eif2ak2, Hnmt, H2-T22

Down-regulated or lower (281):
1110019B22Rik 1200016E24RIK 1700010D01Rik 1700010L04Rik 1700018L02Rik 2010315B03Rik 2410006H16Rik 2510002D24Rik 2810487C13Rik 3830408C21Rik 4930432F04Rik 4930473O22Rik 4930518J20Rik 4930592C13Rik 4932442E05Rik 4933407O12Rik 4933433G19Rik 5330406M23Rik 5430402P08Rik 5730411F24Rik 6030422H21Rik 6530409C15Rik 9030622O22Rik 9230110K08Rik 9530018H14Rik
9630017O17 9630050E16Rik A030003K21Rik A130010C12Rik A130040M12Rik A230065C20Rik AA408954 Abca4 Abi3 Adamts1 Adamtsl3 Adi1 Adpgk Ahsg AI605517 Aldob Ambp Ano10 Apon Arrdc2 Arrdc3 Art5 Asl Atosa Atp8b1
Avpr2 B930053N05Rik BC018473 BC038331 Bcl2l11 Bcl3 Bmp10 Bmp4 Brd10 C030014I23Rik C77494 C77583 C79242 Cacna1g Casp4 Casq1 Ccl11 Ccl7 Ccrl2 Cd14 Cd2 Cebpd Ces1d Chac1 Chm
Chtf18 Ciart Cish Cited2 Cnga1 Cnmd Cnn1 Ctcflos Ctxn3 Cwh43 Cxcl1 Cyp1a1 D130062J21Rik D17H6S56E-5 D18ERTD232E D5Ertd255e D630039A03Rik D7Ertd481e D830016K09Rik Dbh Dbp Ddc Ddit4 Depp1 Dgkq
Dhtkd1 Dnah6 Dusp1 Dusp4 E030016H06Rik E130119H09Rik Egflam Egr1 Eif4ebp1 Epn3 Etfbkmt F13b Fam107a Fam110d Fcamr Fgfr3 Fkbpl Frat2 Fthl17a Fxyd7 Gabrr2 Gadd45b Gchfr Gm11827 Gm13012
Gm19277 Gm19544 GM20269 Gm9885 Gng7 Gpcpd1 Gpihbp1 Gprc6a Gsg1l Gsx1 Gzmk Hal Hamp Hephl1 Herpud1 Hfe Hmox1 Hoxa1 Hspb8 Icam1 Ifi202b Ifitm1 Igsf6 IL1F9 Il31ra
Irak3 Irx1 Junb Kcne4 Kcnh8 Kcnv2 Kif4 Klf15 Klf2 Krtcap3 Lamb3 Lce3f LOC100504348 LOC100505161 Lrfn3 Lrrc27 Lrrc34 Lrrc52 Lypd9 Maff Mapk1ip1 Mbd1 Mcam Mcpt4 Mirlet7d
Misp Mlana Mpped2 Mt1 Mt2 Mybphl Myl4 Myl7 Neat1 Nfkbia Nlrp5 Nme8 Myc Nr1d2 Nr4a1 Nsmce1 Nsun7 Nts Obox6 Osr1 Ovgp1 Pah Pam Pdk4 Pdlim4
Pfkfb1 Pglyrp1 Phxr1 Pik3ip1 Pim3 Pla2g5 Plekhh1 Plpp4 Polg2 Rbp7 Ppargc1a Ppl Pramel4 Pstpip1 Pyurf Rasd1 Rasgef1b Rbm45 Retreg1 Rgcc Rhobtb1 Ribc2 Zfp36 Rnls S100a9
Sap30bpos Scarb2 Shld1 Slc10a6 Slc11a1 Slc1a7 Slc25a33 Slc27a1 Slitrk1 Sln Snhg12 Snhg16 Snhg6 Socs3 Sox17 Spi16 Sprr2i Stab2 Stard10 Stbd1 Sult2a8 Syce2 Tbc1d10c Tcap Tcf23
Tex12 Thbs1 Tinagl1 Tmem100 Tmem179 Tmem212 Tmem213 Tmem37 Tmem51 Trim30d Trmt5 Trpt1 Trpv4 Trpv6 Tspan4 Tspyl5 Tst Txnip Ucp3 Ugdh Usp2 Vat1l Vsig2 Wdfy1 Wee1
Wt1 Zfp239 Zfp64 Zfp65 Zfp748 Zfp874a

Gene set: Hspb8 KO mouse GSE24489 sample 2996
Study: GSE24489
